Organism: Mus musculus
Source: Enrichr library HDSigDB Mouse 2021
Set type: gene signatures collected for Huntington's disease research
Resource: https://www.hdinhd.org/

Genes (31):
Aldoc Prkcg Pvalb Pcp4 Ywhah Penk Ltbp2 Nsg1 Ptprm Fgf7 Ccdc28b Igfbp5 Rgs8 Crhr1 Fam107b Nab2 Itpr1 Calb1 Eomes Slc1a6 Inpp5a Crym Atp2a2 Tmem119 Atp2a3
Homer3 Col18a1 Nptx1 Cbln1 Zdhhc14 Idi1-ps1

Set: Genes Down-Regulated In NES144 Changed Genes In Cerebellum Of 10 Mon A39 HD Mice GSE3248
Study: GSE3248
